Organism: Homo sapiens
Source: Harmonizome dataset GEO Signatures of Differentially Expressed Genes for Viral Infections
Set type: virus perturbation
Association: gene-virus associations by differential expression of gene following viral infection
Measurement: gene expression by microarray

Increased expression (300):
RBM48, G3BP2, CNKSR3, ZNF823, EIF4ENIF1, ZFP91, SLC25A41, ELP1, CDR2, LDLR, PARP6, LOC100287869, TMEM268, TICRR, RC3H1, RHOU, ASB7, MPZL3, FHIP1B, SF1, CTAGE11P, BCL6, WHAMM, ZRANB2, CYTOR,
LSM1, AHSA2P, GIN1, OIP5-AS1, BRD2, HSD17B7, ZFP36L2, MAP2K4, TBCK, SPIN1, MYOF, HERC2P2, BRICD5, TC2N, GAPVD1, E2F6, SSH1, ADAM20P1, BRD8, ZNF124, SETD2, GALK2, ATP5F1C, PSPC1, XAGE3,
RPL27, MAFG, ANKHD1-EIF4EBP3, PPARG, RIBC2, RNF217, NPFF, C8orf76, PABPC1L, ZNF20, DEPDC5, NDUFS1, RPS15, DUSP10, GCGR, ANKRD18B, PKN2, ZNF317, PPP3CB, MRPS34, IQGAP1, SS18L1, GUK1, EFTUD2, RBM14,
YJU2B, CCDC28A, MYC, SRPRA, PLEKHH3, ANGEL2, ALKBH4, TNPO1, NVL, CENATAC, TRIM56, MAP3K9, CSNK1A1, KIDINS220, PPP4R3A, RBM4, SSX2, TNKS, GOLGA8T, GRPEL2, GLCCI1, SUGP2, MBIP, ZC3H11A, GK5,
ZNF133, TBC1D23, ZBTB11, ILF2, ZBTB43, RPP14, CALML4, SCAPER, NCOR1, ARHGAP32, SLC22A14, PSMD11, GUSBP15, ITGB1BP2, DUSP8, ZNF573, ITFG2, STX6, TIPRL, S100PBP, ZNF212, ZNF562, MYH3, ZNF766, CDK2,
TSKU, SLC35B4, USP4, RNASE1, HAPSTR1, NAA16, STAC, OSBPL3, RO60, GLIS3, TAP1, CROCCP2, MCM8, KDM5A, TENT5B, EIF3I, KATNAL1, SMYD3, SNTB1, MAT2A, KLF5, COL9A1, RNF126, TTC3, WWC1,
METTL5, SSRP1, SELENOK, LAMB1, NCOA6, MLLT10, MTFMT, DNAJB6, LOC100631377, NCOA3, MCEE, PHF23, OSBPL11, PDP1, DGKD, CSTF1, ARIH2, COQ9, PIAS1, ANKRD18CP, ASNSD1, EPC1, EGLN1, PHF13, SYNRG,
SCD, NEK6, PTPN4, PPTC7, KCNJ14, CHMP4C, SETDB1, MMAB, RPL28, SLC6A13, SRPRB, GMNN, FNTA, NKTR, PRIM1, RUNX1, BICDL2, ZNF783, TPX2, DBF4B, POFUT3, MZT2B, SPAG9, DCAF10, TRMT44,
MUC20, KIAA0753, SAR1A, PURA, RMI2, PSMD1, ZNF84, WASHC4, TXNL1, HSBP1, CXCL2, RCN2, PSMA7, AFTPH, BUB3, DNAJA4, PPP2R5E, RAB3GAP2, DPCD, CAT, ZNF444, PCYOX1, SNAP47, RP9, RABEP1,
PCGF1, AHI1, FAM209A, HEXIM1, EEF1B2, RPL13A, CRYGS, RAB22A, RPL39L, LYG1, WIPI1, MED13, TRIM33, IFNAR1, COL4A4, ZMYM5, RPA1, FBXO42, HNRNPD, INTS4, BIRC3, TANC1, MYLK, CDK1, DCPS,
CSE1L, LOC100507654, DROSHA, RSL1D1, BBS4, EIF4G2, APPBP2, TMCC1, TTC9C, IDI2-AS1, LOC100505502, TOP6BL, TRIM11, TRPV1, NIPA2, INO80, CHST6, AHCTF1, CAPRIN2, NFIA, VAMP5, RANBP2, RGPD5, LSM12, TCTN1,
MORC2-AS1, TXNL4B, LOC100130428, BTBD7, CSNK1G1, ID2, ZNF773, FAM156A, KCNK1, HINFP, SMYD4, MRPL34, GGA3, DISP1, OTUD3, CCNL2, C14orf93, FAM89B, MTF2, NABP1, KIRREL1, BCAR1, RIMOC1, C21orf91, IL6ST

Decreased expression (300):
LFNG, CDH3, RPS8, PSMA3, HSPE1, IL10RB, COA4, LOC100506302, DESI1, MRPL30, RNF167, AP2B1, CBR4, GSTM3, SNAPC5, UHMK1, CBX7, AHCYL1, RETSAT, ASS1, BPGM, MALL, GSTZ1, M6PR, LTBR,
EFNB1, TPM3P9, SMARCB1, FABP5, ITGB6, TK2, RSRC2, NDUFS6, MIF, PNPO, PRIM2, TSEN34, MGST3, PGAP2, RIPK3, BRK1, BTF3, SEM1, CLBA1, LDAF1, S100P, FXYD2, BAX, DTD1, PRPS1L1,
TMED9, SPHAR, SSR2, QDPR, SDHAF3, TRAPPC9, TMTC3, KIAA1191, SCNN1A, CANX, TARS1, DLD, RTCA, DSTN, MND1, MUC13, GRTP1, SDHAF4, ARRB1, ZG16B, B4GALT4, CHCHD1, TM4SF5, SZRD1, TNNT1,
ASPHD1, APMAP, CWF19L1, RTL8C, CDKN2B, TMEM101, TMEM14C, CWC27, FDCSP, COMMD6, RPL34, SDF2L1, ALG1, FOSB, ZMYND15, PTP4A1, MGMT, HNRNPA0, FNBP1L, SLPI, PIGR, MET, TMEM185B, ATP6V1A, PKP4,
STK16, SYNJ2BP, EIF5B, NUCKS1, PACSIN2, MRPS33, DBI, KCTD10, GLB1L, GPX8, CAPZB, ANP32A, RNASEK, ACSF2, OR1L3, NFU1, TLE5, PRAME, DCTN6, DRAM1, PDCL, CAPS, SNX33, TSLIG3C, ATP5MC3,
FMC1, CMTM8, RPS19, DDR1, PROCR, RPS24, ARHGAP10, HNRNPU, ARL3, GAR1, PPP3R1, RNF185, ITCH, LAMP1, CLDN1, NSA2, FAM131A, SLC39A9, PHLDA1, CYB561, DPP3, SCGN, C12orf43, CDHR2, TMEM163,
CMAS, MAPKAPK5-AS1, NAA20, E2F4, STX10, ETHE1, ACO2, ZMAT2, MORN2, JPT1, TSTD3P, TFAP4, MYL6, TBC1D22A, KCNH3, RRM1, CBLB, DGCR2, SEC61G, SUB1, SLC5A1, MCAM, PCDHAC1, TMEM60, YWHAZ,
SUPT4H1, BOLA3, MAGEL2, KLHDC9, PRR13, SNX6, NRIP3, TMPRSS4, TPRKB, GSTM1, PDZK1IP1, RBX1, TLK1, ALDH9A1, RAB18, GARS1, ROCK2, STK24, ATG12, ASB9, DENND2B, TMEM198, VPS25, TRIM34, TRAPPC3,
GORASP2, PRSS16, TMEM61, MYO1E, APH1A, SNX8, HMGCL, TMEM102, LAMTOR2, IER5L, RHOB, DVL2, NAE1, SH3GLB2, HSPA5, GTF2H4, SLC25A25, RPS27L, COX7A2, RPL26L1, PEBP1, MIR29B2CHG, ARL15, MAPK1, ARCN1,
TMEM11, POLB, HADHA, BPNT2, KDM5C, PVALB, YIPF1, UBAP2L, NALF2, IL37, FADD, HNRNPAB, ATP6AP1, BLCAP, MCM3, CALU, DHFR2, AASDH, DTWD2, MRPS28, SUGT1, TUBA8, ACOT2, VCF2, TRUB1,
G6PD, DNASE2, MYO1D, C18orf32, USP16, ZNF2, SFR1, DNAJC19, PKP3, TOP1MT, PFDN4, IDH3B, SGO1, CHDH, APLP2, CISD1, SF3B3, ASTN2, COTL1, LIPE, DENND5A, COA3, JPT2, HSD17B8, ROMO1,
MYADM, CD63, CHST7, PPP1R35, GNB5, CDC42, PDAP1, STK32C, PRMT1, CPNE2, NDUFA12, COX16, ARSD, HBEGF, ZNF428, GINS3, SPINDOC, NDUFA1, IVNS1ABP, TLNRD1, HARS1, SOD3, MAN2B2, DCAKD, TACSTD2

Gene list: HCoV-EMC2012_7Hour_23631916_GSE45042
Study: GSE45042
Link: http://www.ncbi.nlm.nih.gov/geo/query/acc.cgi?acc=GSE45042
